# LJP005 HEPG2 24H-geldanamycin-3.33

Organism: Homo sapiens
Source: Enrichr library LINCS L1000 Chem Pert
Set type: genes differentially expressed after treatment with a drug or compound
Resource: https://clue.io/

Up-regulated or higher (155):
OGA, DDHD2, CD177, PAPOLA, ERP44, SERINC5, TGFBR2, BBX, NR4A3, INSM1, HBB, GLUL, GSN, ABI1, ACP3, ALDH1A1, MYO1D, RNF114, UGCG, HSD17B11, MS4A12, GPR137B, HLA-E, HSBP1, GRB14,
IGLL1, STK24, CYP4B1, TMEM255A, HSPA1A, PI3, FOXJ3, PTTG1IP, SDCBP, RAPGEF2, ATP2C1, ADH1B, ALCAM, YPEL5, RYBP, RAB11FIP1, BAG3, DUSP14, CPVL, BNIP3L, OSBPL2, BCAM, KRT4, ABCC4, ECPAS,
CYTH1, SCGB1A1, NCK2, RNF11, SLC25A36, STK17B, MSMB, GREB1, RGS10, IDS, KLRB1, RABGAP1L, MARCHF8, STOM, MKRN1, COQ8A, CLDN8, LBH, ASMTL, CLIC5, GZMK, GMPR, NDRG1, FSTL1, USP7,
H2BC8, ARL6IP1, IL7R, NEFH, CCDC6, CITED2, HECA, CFLAR, STYK1, LCN2, P4HA1, H1-10, CCL5, PDGFC, SARAF, SGK1, MYO10, CLDN5, TARP, HMGCR, DIDO1, NBL1, PROM1, ATP1B1, STS,
RDH11, GZMA, GLG1, RHOH, CD59, P4HA2, JAM3, BTN3A2, TM9SF2, ANXA11, USP33, ZDHHC7, COX4I1, NCOA3, PLEKHB2, TBC1D4, PDIA3, USP12, IST1, LTF, POLR1D, CA4, MLF1, IL1RN, MAPRE2,
FBXO11, AP1G1, CLSTN1, CLCA4, TXNIP, TMCO1, HSPB1, FNBP1, PSAP, LAPTM5, ECM1, MYO5A, C1orf115, IDI1, CPB1, RARRES1, XIST, UGDH, RUNX3, H2BC21, GOLM1, UBXN7, IFRD1, GALNT12, RGCC,
KLHL24, LY6D, MPZL1, S100A7, HLA-DQA1

Down-regulated or lower (159):
ABCA1, ABCC3, ACTG2, AGT, AHNAK2, AHR, AMDHD2, AMIGO2, ANKRD36B, AOPEP, APEX1, ARHGDIA, ASCC3, BAZ1A, BRCA1, C1RL, CADM1, CAPRIN2, CCN1, CCND1, CD24, CD44, CDC45, CDH11, CETN3,
CHST2, COA3, COA4, COL11A1, COPS7A, CP, CXCL14, DDX21, DESI1, DHFR, DHRS2, DNPH1, DPH2, DUSP6, EEF1E1, EIF5, EIF5A, EMG1, ENPEP, ERBB3, ERGIC2, ESR1, FAM216A, FAM86B1, FARSA,
GALE, GART, GATM, GINS1, GPX1, GSDME, GTF2H1, HES1, HNMT, ICAM1, ID1, ID3, IER3, IFRD2, INHBA, IPO4, ITGB4, KRCC1, KRT7, KRT8, LIF, LOC100505650, LUM, MAB21L2, MAN1A1,
MAP1B, MCM3, MEA1, MGP, MPV17, MPZL2, MRPL12, MRPL17, MRPL24, MRPL57, MRPS12, MSLN, MSRB1, MTCH2, MYC, NAT1, NBN, NDUFAF3, NEFL, NME1, NNMT, ORMDL2, OXLD1, PAFAH1B3, PCMT1,
PDLIM4, PHLDA1, PIGF, PLAU, PLN, PLS1, PLS3, PMS1, PNMA2, PNP, POLR2L, POLR3K, POP5, POSTN, PREB, PURA, PUS7, QTRT1, RAB29, RAD51C, RBBP8, RBPMS, RHOB, RNASEH2A, RNF128,
RUVBL1, RXYLT1, S100A2, S100A6, SCRG1, SDC1, SERPINA1, SERPINE1, SERPINE2, SLC37A4, SLC38A1, SMAD1, SOX4, SRM, SRSF7, SULF1, TAF10, TAGLN, THBS1, THTPA, TIMM8B, TIMM9, TLCD3A, TMEM223, TNC,
TNFRSF12A, TYMS, UBE2A, UBE3C, VCAN, WASHC4, ZDHHC6, ZNF593, ZWINT
